Organism: Mus musculus (genes given as human orthologs)
Source: Harmonizome dataset GEO Signatures of Differentially Expressed Genes for Transcription Factor Perturbations
Set type: transcription factor perturbation
Association: gene-transcription factor associations by differential expression of gene following perturbation of transcription factor
Measurement: gene expression by microarray

Increased expression (74):
- ERAP1 (endoplasmic reticulum aminopeptidase 1)
- KLRK1 (killer cell lectin like receptor K1)
- LRRK2 (leucine rich repeat kinase 2)
- VSNL1 (visinin like 1)
- GABRA3 (gamma-aminobutyric acid type A receptor subunit alpha3)
- SRSF3 (serine and arginine rich splicing factor 3)
- BCLAF1 (BCL2 associated transcription factor 1)
- KBTBD7 (kelch repeat and BTB domain containing 7)
- GMPS (guanosine monophosphate synthase)
- RPS6KB2 (ribosomal protein S6 kinase B2)
- MYF6 (myogenic factor 6)
- SIX3 (SIX homeobox 3)
- CSTF2T (cleavage stimulation factor subunit 2 tau variant)
- ZEB1 (zinc finger E-box binding homeobox 1)
- GNG2 (G protein subunit gamma 2)
- CRB3 (crumbs cell polarity complex component 3)
- SNURF (SNRPN upstream open reading frame)
- RTN4 (reticulon 4)
- RPS6KA6 (ribosomal protein S6 kinase A6)
- SSNA1 (SS nuclear autoantigen 1)
- ST8SIA3 (ST8 alpha-N-acetyl-neuraminide alpha-2,8-sialyltransferase 3)
- RIDA (reactive intermediate imine deaminase A)
- LOC100505841
- DTWD1 (DTW motif tRNA-uridine aminocarboxypropyltransferase 1)
- RP1 (RP1 axonemal microtubule associated)
- UGT1A1 (UDP glucuronosyltransferase family 1 member A1)
- SERPINB1 (serpin family B member 1)
- CDCA4 (cell division cycle associated 4)
- POLR3K (RNA polymerase III subunit K)
- QPRT (quinolinate phosphoribosyltransferase)
- HAUS7 (HAUS augmin like complex subunit 7)
- CYB5R3 (cytochrome b5 reductase 3)
- SRBD1 (S1 RNA binding domain 1)
- GXYLT2 (glucoside xylosyltransferase 2)
- VKORC1L1 (vitamin K epoxide reductase complex subunit 1L1)
- DNAI1 (dynein axonemal intermediate chain 1)
- PPP1R2 (protein phosphatase 1 regulatory inhibitor subunit 2)
- CRPPA (CDP-L-ribitol pyrophosphorylase A)
- ACADSB (acyl-CoA dehydrogenase short/branched chain)
- TSPAN13 (tetraspanin 13)
- HSPB7 (heat shock protein family B (small) member 7)
- SOX5 (SRY-box transcription factor 5)
- UBQLNL (ubiquilin like)
- PPIC (peptidylprolyl isomerase C)
- GLIS3 (GLIS family zinc finger 3)
- GTF2E1 (general transcription factor IIE subunit 1)
- AGFG1 (ArfGAP with FG repeats 1)
- MMD (monocyte to macrophage differentiation associated)
- RWDD2A (RWD domain containing 2A)
- SLC15A4 (solute carrier family 15 member 4)
- AGMO (alkylglycerol monooxygenase)
- SMIM19 (small integral membrane protein 19)
- ST8SIA4 (ST8 alpha-N-acetyl-neuraminide alpha-2,8-sialyltransferase 4)
- TEX38 (testis expressed 38)
- RGS5 (regulator of G protein signaling 5)
- RCOR3 (REST corepressor 3)
- PTPN5 (protein tyrosine phosphatase non-receptor type 5)
- KLC4 (kinesin light chain 4)
- FAM8A1 (family with sequence similarity 8 member A1)
- QKI (QKI, KH domain containing RNA binding)
- HID1 (HID1 domain containing)
- ATRNL1 (attractin like 1)
- RBM18 (RNA binding motif protein 18)
- EMCN (endomucin)
- U2SURP (U2 snRNP associated SURP domain containing)
- GNGT1 (G protein subunit gamma transducin 1)
- STIM2 (stromal interaction molecule 2)
- RSPH3 (radial spoke head 3)
- ETFRF1 (electron transfer flavoprotein regulatory factor 1)
- PMP2 (peripheral myelin protein 2)
- ELOVL7 (ELOVL fatty acid elongase 7)
- DCTPP1 (dCTP pyrophosphatase 1)
- TDO2 (tryptophan 2,3-dioxygenase)
- PPP2R3C (protein phosphatase 2 regulatory subunit B''gamma)

Decreased expression (157):
PRRC2A FICD EIF4E2 WDFY4 TCF7L1 GATB TRPC3 KCTD6 IAH1 TRIP11 TUT7 GRN PPP2CB RAPGEF3 DDX54 AGMAT CCN5 EDRF1 AP5Z1 BSDC1 NFXL1 KCNQ2 KLHDC3 MARCHF1 DMWD
TCF25 MAP7 AAR2 RBL2 DNM2 MCPH1 LEMD3 PTPRS WWTR1 TRMT13 FOXS1 GIPR TLN1 TRIM62 LYZL6 MAP3K6 DSP CD2BP2 RHBDD2 RPSA KAT14 FGFR3 SLC38A10 WDR13 QTGAL
PLAC8L1 EEF1AKMT1 ERC1 SETDB2 PKMYT1 IL36G GIT2 OTUD5 TRIM8 PTPRK SMPD1 FNDC7 NDUFS8 SEZ6L PLB1 AUTS2 OPCML OMP ATG4D ADAP2 KDM6A TMED5 GALNT6 CDC34 SUSD3
NANS RILPL2 MAGED2 NMRK1 MS4A2 BCL2 GPR85 EXT1 PVR TMEM259 FDFT1 CBX7 WDR62 WDFY1 ANKS1A MMP11 NUP214 KLRB1 SUSD4 STIM1 UCN MAPKBP1 CTSB PAPSS2 GCN1
MX1 VMAC RFNG PPARGC1A ADAM15 TFRC PISD MC3R ST6GALNAC2 IFNGR2 CACNB3 CCDC7 PKN3 POFUT1 CHRNB2 EGLN1 ZBTB40 SYNC LETM1 NR2F2 TIMM44 USP43 IRF3 SLC35H1 PEG10
PODXL ZPBP DUSP11 GCSAM LHX8 MEX3B MYL12B MMP17 IFI44L HELLS ATXN1L KLHL24 SYNPO2 MYOC SLC18A1 IDI1 CCN3 SAXO6 E2F5 CFAP36 PCNA SUV39H2 CYB5R4 KLK7 TBR1
ACOT2 SPO11 HOXA10 TNRC6C TNNI3 RASIP1 PCDHB17P

Gene list: runx1_18671852_e8dot5_lof_mouse_gpl1261_gds1511
Study: GDS1511
Link: http://www.ncbi.nlm.nih.gov/geo/query/acc.cgi?acc=GDS1511
